Organism: Homo sapiens
Source: Harmonizome dataset NIBR DRUG-seq U2OS MoA Box Gene Expression Profiles
Set type: drug perturbation
Association: gene-drug perturbation associations by differential expression of gene following drug perturbation
Measurement: gene expression by RNA-seq

Increased expression (104):
- NPC2 (NPC intracellular cholesterol transporter 2)
- FDFT1 (farnesyl-diphosphate farnesyltransferase 1)
- SCD (stearoyl-CoA desaturase)
- SH3D19 (SH3 domain containing 19)
- SQSTM1 (sequestosome 1)
- DHCR7 (7-dehydrocholesterol reductase)
- ITM2C (integral membrane protein 2C)
- FTH1 (ferritin heavy chain 1)
- ERG28 (ergosterol biosynthesis 28 homolog)
- NNMT (nicotinamide N-methyltransferase)
- ATP6V0B (ATPase H+ transporting V0 subunit b)
- CLTA (clathrin light chain A)
- CD63 (CD63 molecule)
- TIMP1 (TIMP metallopeptidase inhibitor 1)
- HTN3 (histatin 3)
- FDPS (farnesyl diphosphate synthase)
- ID3 (inhibitor of DNA binding 3)
- GLRX (glutaredoxin)
- DBI (diazepam binding inhibitor, acyl-CoA binding protein)
- GABARAP (GABA type A receptor-associated protein)
- HTN1 (histatin 1)
- CSTB (cystatin B)
- COX5B (cytochrome c oxidase subunit 5B)
- SOAT2 (sterol O-acyltransferase 2)
- MGST3 (microsomal glutathione S-transferase 3)
- BEST1 (bestrophin 1)
- HMOX1 (heme oxygenase 1)
- RNASEK (ribonuclease K)
- S100A6 (S100 calcium binding protein A6)
- TMEM97 (transmembrane protein 97)
- RPL31 (ribosomal protein L31)
- SERF2 (small EDRK-rich factor 2)
- CCL3 (C-C motif chemokine ligand 3)
- MVD (mevalonate diphosphate decarboxylase)
- EGFL7 (EGF like domain multiple 7)
- MT2A (metallothionein 2A)
- PLK5 (polo like kinase 5 (inactive))
- RPLP1 (ribosomal protein lateral stalk subunit P1)
- AVPI1 (arginine vasopressin induced 1)
- TSPO (translocator protein)
- GDF15 (growth differentiation factor 15)
- RPS11 (ribosomal protein S11)
- GPX4 (glutathione peroxidase 4)
- RPL13A (ribosomal protein L13a)
- IL18 (interleukin 18)
- CEBPB (CCAAT enhancer binding protein beta)
- UBC (ubiquitin C)
- QPRT (quinolinate phosphoribosyltransferase)
- CDPF1 (cysteine rich DPF motif domain containing 1)
- AP1M2 (adaptor related protein complex 1 subunit mu 2)
- BLVRB (biliverdin reductase B)
- TMSB10 (thymosin beta 10)
- NDUFC2 (NADH:ubiquinone oxidoreductase subunit C2)
- FAU (FAU ubiquitin like and ribosomal protein S30 fusion)
- ZNF114 (zinc finger protein 114)
- BLOC1S1 (biogenesis of lysosomal organelles complex 1 subunit 1)
- ACSS2 (acyl-CoA synthetase short chain family member 2)
- DPM3 (dolichyl-phosphate mannosyltransferase subunit 3, regulatory)
- TRIP6 (thyroid hormone receptor interactor 6)
- IL4I1 (interleukin 4 induced 1)
- NSDHL (NAD(P) dependent 3-beta-hydroxysteroid dehydrogenase NSDHL)
- UBA52 (ubiquitin A-52 residue ribosomal protein fusion product 1)
- RARRES2 (retinoic acid receptor responder 2)
- SAA2 (serum amyloid A2)
- DHCR24 (24-dehydrocholesterol reductase)
- MSMO1 (methylsterol monooxygenase 1)
- MUC16 (mucin 16, cell surface associated)
- CUTA (cutA divalent cation tolerance homolog)
- FADS2 (fatty acid desaturase 2)
- RPL37 (ribosomal protein L37)
- INSIG1 (insulin induced gene 1)
- FTL (ferritin light chain)
- RPL10A (ribosomal protein L10a)
- PCYT2 (phosphate cytidylyltransferase 2, ethanolamine)
- MYL12B (myosin light chain 12B)
- SCG5 (secretogranin V)
- CPNE7 (copine 7)
- CYSTM1 (cysteine rich transmembrane module containing 1)
- PFDN5 (prefoldin subunit 5)
- RPS18 (ribosomal protein S18)
- SLC66A1 (solute carrier family 66 member 1)
- RSL24D1 (ribosomal L24 domain containing 1)
- IFFO1 (intermediate filament family orphan 1)
- SH2D5 (SH2 domain containing 5)
- RPS16 (ribosomal protein S16)
- SSR4 (signal sequence receptor subunit 4)
- DCDC2C (doublecortin domain containing 2C)
- RNASEH2A (ribonuclease H2 subunit A)
- IGFBP7 (insulin like growth factor binding protein 7)
- LAMA1 (laminin subunit alpha 1)
- NOP10 (NOP10 ribonucleoprotein)
- YIF1A (Yip1 interacting factor homolog A, membrane trafficking protein)
- LAMA4 (laminin subunit alpha 4)
- UPP1 (uridine phosphorylase 1)
- TRIB3 (tribbles pseudokinase 3)
- COX6B1 (cytochrome c oxidase subunit 6B1)
- GPNMB (glycoprotein nmb)
- PMEPA1 (prostate transmembrane protein, androgen induced 1)
- DDIT4 (DNA damage inducible transcript 4)
- IL6 (interleukin 6)
- BAX (BCL2 associated X, apoptosis regulator)
- TPST1 (tyrosylprotein sulfotransferase 1)
- FASN (fatty acid synthase)
- RPL9 (ribosomal protein L9)

Decreased expression (41):
DHRS2, TUBB4B, RRM2, TUBB, JPT1, EDN2, DNAJC5, CLU, EWSR1, RBM3, SERPINH1, SERPINE1, GNB1, MZT1, SUMO2, STMN1, MKRN2, BIRC5, AXL, UBE2C, CCT7, TPM1, CCNE1, HNRNPA2B1, LRPAP1,
CDKN3, PCLAF, ACTG1, CPA4, EEF1A2, NUDT1, VANGL1, RRP7A, FUS, CDC20, DRC8, PSMD8, E2F2, TFDP1, CALM2, EIF3C

Gene set: AC-41-MB45_10uM
Dose=10uM (Novartis)
